# LJP006 MCF7 3H-AZD-7762-10

Organism: Homo sapiens
Source: Enrichr library LINCS L1000 Chem Pert
Set type: genes differentially expressed after treatment with a drug or compound
Resource: https://clue.io/

Up-regulated or higher (62):
ACSL3, APOBEC3B, AURKA, BDH2, BIRC3, CAV1, CCL20, CD9, CDKN1B, CENPE, CHN1, CKS2, COL1A1, COL1A2, COL3A1, CPE, CTSV, CXCL8, CYLD, DAPK1, DDX17, EAPP, EPHA3, FN1, FNBP1,
FOS, GNA15, GUCY1B1, H2AC6, H2BC5, HAL, HMGB2, HMGCR, HMGCS1, HOXA5, HSPA2, IDI1, INSIG1, KDM3A, KIF20A, LDLR, LUM, MATN2, NFKBIA, NPC1, NREP, PTGS1, RELB, RFX5, RGS2,
RGS5, ROBO1, S100A4, SERPINI1, SLC26A2, SLC2A6, SPARC, SQLE, SST, TMEM45A, TNFAIP3, TSC22D3

Down-regulated or lower (65):
AKAP12, ALDH1A1, APOE, ASPH, C1QA, C1QB, CAPN1, CCND1, CEACAM5, CEACAM6, CEBPA, CLDN7, CLU, CRK, CTSS, CTSZ, DHRS9, DKK3, EGR1, EGR2, EGR3, EIF5, ENC1, EPN2, FAS,
FZD7, GCLM, GDF15, GNAS, H2AX, HES1, HS3ST1, HSD11B1, IGFBP5, JAG1, JUN, KCTD5, KRT19, KRT7, LAMA3, MAP1B, MAT2A, NFIB, NR2F1, NRCAM, P4HB, PITX1, PRKCD, PRKCSH, PXDN,
RARRES1, RHOBTB3, SDC1, SERPINB5, SLC16A3, SLC1A1, SOX4, SOX9, TACSTD2, TGM2, THAP11, TNFRSF12A, TSKU, TSPAN8, YWHAE
